# GENES_CORRELATED_WITH_PIK3CB_DEPENDENCY

Organism: Homo sapiens
Source: MSigDB 2026.2.Hs, computational perturbation signatures

Genes correlated with the sensitivity to CRISPR knockdown of gene PIK3CB. The procedure to generate this gene set is as follows: we began by generating a CRISPR sensitivity vector using the negative relative cell viability readouts from the DepMap CRISPR screen (release 25Q3, Broad Institute) for gene PIK3CB. We aligned this dependency data with DepMap global mRNA expression data (CCLE mRNA, release 25Q3), retaining only the 1,106 cell lines present in both datasets. The overlapping samples were randomly partitioned into a Training Set (66%) and a Test Set (34%). Using an information-theoretic association metric, we quantified the association between the CRISPR dependency target and the mRNA expression of every gene in the training set. This process ranked genes based on how closely their expression aligned with the specific gene PIK3CB CRISPR dependency. Subsequently, we performed a gene set optimization procedure. Using varying numbers of the top-ranked genes we constructed candidate gene signatures. We then computed the association of their ssGSEA-derived enrichment scores against the CRISPR target, and identified the gene set size that maximized the association score in the training data. This procedure defined the final genetic perturbation-based gene set for gene PIK3CB. Finally, we validated the gene set against the target in the test set to ensure it exceeded a minimum association threshold (0.20).

Members (60):
AGPAT1, CALD1, CLIC4, KDELR2, MAP4, ENPP1, RIPK1, FAM50A, RHOJ, PLOD2, SCN1B, SYDE1, SEC22B, ARHGAP31, F2R, VXN, ATOX1, TRAK2, RNF14, GNG12, PDLIM2, C1orf216, C19orf12, SLC4A2, RBM24,
PLSCR4, AK5, KLF17, UROD, EVA1B, VKORC1, HYI, BNC2, CALU, GNG11, OSTM1, FAM114A1, SLC38A6, RTL8C, DAB2, CNIH3, TSPAN4, UBE2D4, PXDC1, MYBL1, COL6A3, P4HA3, TICAM2, VIM, NFIX,
SRPX, SLC39A13, PMP22, ASAP1, CD99L2, SMIM10, NDUFB2, STARD8, ANXA5, SMS
